Organism: Homo sapiens
Source: Enrichr library LINCS L1000 Chem Pert Consensus Sigs
Set type: genes differentially expressed after treatment with a drug or compound
Resource: https://maayanlab.cloud/sigcom-lincs/#/Download

Up-regulated or higher (247):
CADM1, PCCA, UGT2B28, APOLD1, LCK, LEF1, BHLHE41, PSMB8, F2RL1, SYT17, PLBD1, STC2, JCHAIN, GPNMB, IFI27, RASGRP1, QPCT, ALCAM, TCIM, DDT, AMACR, ANXA5, HERPUD1, PSCA, SST,
SLC1A1, RELN, UBE2E3, KRT18, EPB41L4B, SUV39H1, NR3C2, CD200, GAS7, KIAA0753, STX7, JAK2, FUT8, ACSL5, CCNG1, ENO2, TM4SF1, AMDHD2, DMAC2L, NEBL, SLC25A6, SPATA20, MX2, TOX, RCAN1,
RAB21, PSMB9, SERPINI1, TSPAN14, EDNRB, ATF3, DUSP6, COL9A3, KRT19, GPC3, HMGA1, CST1, CNN1, MYH11, ZCCHC24, MUC2, SH3GLB2, UXT, LPXN, TAF10, RPS4Y1, GPR137B, LY6D, PLPP1, RNF128,
IFIT1, CDKN1B, PPARG, PIGP, TMPRSS3, SPARC, THBS3, ITM2A, IFI16, GALNT7, CRIP1, MARCKSL1, CYFIP2, STEAP1, PRPS2, SPON2, GPX2, TNFRSF11B, CRYL1, AK5, COL6A1, TGIF1, AP1S2, IFI35, AGTR1,
IGBP1, PPOX, CYB5R2, ATP5MC2, GMDS, TCF4, PKIG, MRPS16, ADIRF, LYPLA1, PDCD4, B9D1, CBS, FADS3, PDGFA, GOLGA8A, PCK2, NAP1L1, MTHFD2, SLC38A2, USP11, SRGN, IRF7, CHN2, CD9,
TRAPPC2, HSPA2, SGK1, TUBA1A, EIF2S3, INHBA, NTM, RGS4, INPP5F, ALDH5A1, POU2AF1, WEE1, REG1A, EMP1, ADCY3, IFI6, ASPN, THBS2, FABP4, RAPGEF5, PNKP, CHRDL1, CD40, PRPF4, NRN1,
CSRP1, TNFAIP6, EHD3, BEX1, PSAT1, RAB15, CBR3, RPL36, KRT20, S100A2, CCDC85B, EIF3F, PIP, SEMA6A, WSB2, DHRS2, PLGRKT, WDR45, APOD, MCAM, SLC2A10, PPFIBP2, RSAD2, SKAP2, FKBP1B,
PCCB, BDH2, EIF4B, CD58, GREM1, TJP2, GDF15, HPGD, SLC1A4, AK4, IL1RN, RGS5, POSTN, SHMT2, PSIP1, SPRR3, BBX, METRN, MGP, PDLIM4, CASP2, HBB, TRIM22, SLC4A4, FGFR3,
PLAT, SPOCK1, FABP5, GPX4, APBB2, GALNT12, ALDH1L1, DDB2, FXYD3, NPY1R, LAMP3, GSN, SPP1, TFF1, KRT13, TMT1A, OAS1, DUSP22, NEDD9, ACTA2, FXYD2, DIPK1A, CDKN2C, SPINK1, AREG,
RRAS2, ZMAT3, IFIT3, LY75, TMEM243, IVNS1ABP, HSPA8, COL6A2, GJA1, TSPAN8, UCHL1, ZNF423, ACKR3, MX1, ADAMTS1, TRAF5, LY96, OAS2, CMPK1, IFITM1, TMEM47, TP53

Down-regulated or lower (247):
ACAA1, ACTA1, ACTN1, ADCY9, ADGRA3, ALOX15B, AMOTL2, ANKRD10, AOX1, ASCC3, ASPM, ATG3, ATP2A2, AURKA, AZU1, BAG3, BPI, BRD4, C1QA, C1QB, C3AR1, CA3, CAPZB, CASP10, CAV2,
CBLL1, CCDC86, CCL20, CCNB2, CD163, CD4, CDC20, CDCA3, CDCA8, CDKN3, CEACAM8, CEBPB, CENPE, CENPF, CEP55, CERS6, CGA, CITED2, CKM, CLC, CLCA2, CNOT4, COL2A1, COL4A5, CP,
CPM, CREB3L2, CSNK1D, CTSC, CTSG, CUL4A, CXCL1, CXCL13, CXCL2, CXCL3, CYP27B1, CYP51A1, DDX39A, DEFA4, DEPDC1, DHCR24, DHCR7, DIRAS3, DLD, DLGAP5, DMXL2, DNAJA3, DNAJC2, DNTTIP2, EFEMP1,
EGR1, ELANE, EMP3, EN1, EPHX1, EPX, EREG, EXT1, FASTKD3, FASTKD5, FBLN5, FBN2, FLNA, FLRT3, FOLR1, FRMD4B, GNA11, GPX3, GRWD1, GTPBP4, HELZ, HMGN5, HMMR, HOMER3, HOXB6,
HP, HPSE, HSPA14, HSPA1A, IDI1, IFRD2, IKZF1, IL1RAP, ISOC1, ITGAE, ITGAM, JMJD6, KIF14, KIF20A, KIF23, KLHDC10, KPNA2, KPNA3, LAIR1, LAPTM4B, LPAR6, LPIN1, LRPAP1, LRRC59, LST1,
LTF, MAEA, MALL, MAPRE1, MCM10, ME1, MLC1, MMP9, MRPS2, MS4A3, MS4A4A, MSX1, MT1E, MT1F, MT1G, MT1H, MYBPC2, MYL1, NACC2, NBEA, NDFIP1, NEFH, NEK2, NFATC3, NHERF1,
NOL11, NOP2, NRCAM, NSDHL, NUSAP1, NVL, NXF1, OIP5, ORM1, OSR2, OTULINL, P2RY13, PAEP, PAFAH1B1, PBX1, PDGFC, PDPN, PEG10, PFKM, PI3, PLAGL2, PLK1, PON3, PPP2R5E, PRC1,
PRG2, PRPF8, PRTN3, PSMD2, PSRC1, PSTPIP2, PTX3, RAB5IF, RBBP6, RNASE2, RNASE3, RNF6, RRP15, RTN2, RXRA, S100A8, S100A9, S100P, SAMSN1, SEC16A, SEC24A, SELENOP, SERPINH1, SF1, SFPQ,
SHB, SHCBP1, SLC1A3, SLC24A3, SLC2A5, SLC39A14, SLCO2B1, SLN, SLPI, SNX11, SNX4, SOD2, STAB1, STAR, SUB1, SYNCRIP, TACC3, TARP, TASOR2, TENT5A, TFB2M, TGFB1, THBS1, TIMM17A, TPM4,
TPST1, TPX2, TRAPPC3, TRIM14, TTK, TTN, UBE2S, UBE3B, UPF2, UST, VAMP3, VNN1, VSIG4, WASHC4, WASL, WDR37, WT1, YME1L1, ZBED2, ZC3HAV1, ZFP36L2, ZNF512B

Gene list: Pyrimethamine
